Gene set: CRCGN017_MCF10A.WT.HP_24H:B10
Species: Homo sapiens
Database: Harmonizome dataset Carcinogenome Chemical Perturbation Carcinogenicity Signatures
Description: n-ethyl-n-nitrosourea 107.62 um perturbation at 24 h in MCF10A.WT.HP (Carcinogenome)
Set type: small molecule perturbation
Association: gene-small molecule perturbation associations by differential expression of gene following small molecule perturbation
Measurement: gene expression by L1000 assay

Increased expression (10):
- SLC37A4 (solute carrier family 37 member 4)
- VAV1 (vav guanine nucleotide exchange factor 1)
- TRAPPC4 (trafficking protein particle complex subunit 4)
- H2AX (H2A.X variant histone)
- GNA15 (G protein subunit alpha 15)
- FBXO7 (F-box protein 7)
- FASTKD3 (FASTK mitochondrial RNA regulator 3)
- NLRX1 (NLR family member X1)
- CHAC1 (ChaC glutathione specific gamma-glutamylcyclotransferase 1)
- TENT4A (terminal nucleotidyltransferase 4A)

Decreased expression (24):
STXBP2, MRPS16, TUBB6, COPS7A, TXNDC9, BASP1, CD58, PHKA1, COX5B, PPP3CB, TAF12, LIPT1, ACTR1B, SEC61G, KLRC3, SLC29A3, QTMAN, DNAJC9, UNC50, CLIP4, TINF2, AP4M1, SLCO1C1, MBD5
